# NRCP experiment 289

Organism: Homo sapiens
Source: LncRNA2Target, expression changes after lncRNA knockdown or overexpression

Genes that go up (271):
ABCB7, ABHD6, ACADM, ACTR6, ADA, ADGRE1, ADM, ADPGK, ADSS2, AKR1B1, AKTIP, ALDH3A2, ALDH9A1, ALOX5AP, ANAPC5, ANKRD46, ANXA4, AQP11, ARL6IP1, ASRGL1, ATF5, ATG5, ATP6V1A, BAG2, BCL3,
BIVM, BKGD, BNIP3, C12orf75, C12orf76, CA2, CASTOR1, CAT, CAV1, CAV2, CCL20, CCM2L, CCN3, CCNA1, CCNE1, CCT4, CCZ1B, CDKN1A, CDKN1C, CDS1, CEBPA, CHST7, CLDND1, CPT2, CRBN,
CSF2, CXCL2, CXCL8, CYB5R4, CYP2J2, CYP4B1, DDX46, DENND10, DHRS2, DNAJB9, DNAJC15, DTWD1, DUSP1, E2F5, EBI3, EBP, ECHDC1, EFCAB7, EFNA1, EGLN3, EIF1AX, EIF4EBP2, ENOSF1, EPOR, ERICH1,
FADS3, FAH, FAM161A, FDFT1, FSD1, FTH1, GGCX, GLIPR2, GMCL1, GOLGA8A, GPAT3, GPI, GPR137B, GPR137C, GPR160, GPR180, GSDME, H3-3B, HADH, HIBADH, HMGCS1, HS6ST2, HSD17B7P2, IAH1, ICAM2,
IDI1, IDO1, IGF2BP3, IGFN1, IL1A, IL1B, IL6ST, IMPA1, IRF1, ISOC1, ITPKA, KCNMB4, KLF9, L2HGDH, LDHA, LDHAP5, LEPROTL1, LIPA, LIPG, LMBR1, LOC100133800, LOC642299, LOC642969, LOC644774, LOC651957,
LOC729137, LRRC41, LRRC49, LYPD3, MACROH2A1, MALL, MAP3K8, MAP6D1, MAP9, MARCKSL1, MCOLN2, MED21, METTL9, MEX3C, MINDY3, MIR1275, MIR21, MIR302C, MMD, MMP1, MOB4, MPI, MRS2, MSLN, MTARC2,
MTMR9, NAGK, NAPEPLD, NIPAL1, NMRK1, NMUR2, NPEPPS, NR2F6, NREP, NSG1, NT5C3A, NUDT11, NUDT18, OAF, OSGEPL1, PAPSS1, PCYOX1L, PDLIM3, PEDS1, PGAM1P8, PGAM4, PGK1, PGM2L1, PIGM, PIP4K2A,
PISD, PKIA, PKM, PLAT, PLAU, PLEKHA1, PLPBP, PNMA1, POGLUT1, POGLUT2, PON2, PORCN, PPP4R4, PRELID2, PRPS2, PRPSAP2, PSAT1, PSAT1P3, PUDP, RAB26, RAB28, RAB40B, RBM11, RDH11, REEP3,
REEP6, RETREG1, RGS17, RHOB, RRAGD, RUNDC1, SCCPDH, SERPINA1, SGPP2, SLAIN1, SLC12A2, SLC18B1, SLC22A4, SLC24A3, SLC25A11, SLC25A24, SLC2A6, SLC38A6, SLC6A12, SMIM3, SNX11, SOX17, SPART, SPPL2A, SPTSSA,
SRPX, SRSF7, STAMBPL1, STC1, STRBP, STX3, SUCLA2, SYT11, SYTL2, TACSTD2, TBC1D19, TCFL5, TCTN1, TERF1, TERF1P3, THAP10, THOC2, TLE6, TM7SF2, TMED5, TMEFF1, TMEM171, TMEM237, TMEM245, TMEM45B,
TNF, TNFRSF9, TPGS2, TPMT, TRNP1, TSPAN12, TTC19, TUBB2B, UBA5, UBE2N, UGDH, UGT1A6, USP47, USP48, VPS37A, WDR82, WDSUB1, WNT7A, YIPF1, ZBTB11-AS1, ZDHHC13

Genes that go down (200):
ADAM15 ADM2 ARMC6 ASCC2 ATF1 BAIAP2L1 BICD2 BIRC5 BUD13 C6orf47 C9orf78 CASP7 CCDC102A CDCA8 CDK14 CDT1 CENPBD1P CEP135 CEP20 CHST14 CSK CYP1B1 CYP2R1 DAPK3 DBN1
DCUN1D3 DDHD2 DHX37 E4F1 EGLN2 EIF3A ELOA ESS2 ETS2 EVPL FAM3C FBXO43 FBXO45 FOXK1 GANAB GFOD2 GLE1 GNAQ GOLGA3 GPRC5A GSK3B GUCD1 HABP4 HDAC1 HDGF
HNRNPA1P50 HNRNPL ICMT IFFO2 ISG20L2 ITPRID2 JPX LEAP2 LOC100130550 LOC100132444 LOC100132901 LOC644799 LOC645304 LOC653375 LOC653994 LOC729086 LOC730167 LUC7L2 MACO1 MARCKS MBP MCU MGAT4A MICAL2 MIR100HG
MPHOSPH10 MSRB3 MYPOP NBL1 NEK2 NELFB NOLC1 NRP2 ODC1 OGFR OSBPL5 P2RY11 PAF1 PDCD7 PDSS2 PERP PITX1 PMM2 PODXL2 PPP2R2A PRKCSH PRMT6 PRPF19 PRSS23 PTCD1
PTMA PUF60 PURB RAB5A RABL6 RBBP4P1 RGMA RGS19 RHBDD1 RPUSD1 RRAGB RUMY4 RXRB S1PR1 SCEL SF3A2 SF3B2 SGTA SH2B1 SIPA1L1 SKA1 SLC1A5 SLC33A1 SLC35A4 SLC9A3-OT1
SMOX SNX6 SPRYD3 SRF STX2 TBC1D10B TDG THOC5 TLK2 TM4SF1 TM9SF1 TMEM167B TMEM33 TOP1MT TPCN2 TPM4 TPX2 TRAF2 TSC22D1 TSHZ1 TSPYL5 TTC27 TUFT1 UBE3A UBL4A
UIMC1 UTP14C VOPP1 VPS4A WBP11 WIPI2 WWP2 ZBTB44 ZCCHC3 ZDHHC18 ZFP90 ZNF140 ZNF165 ZNF17 ZNF20 ZNF227 ZNF25 ZNF256 ZNF263 ZNF268 ZNF271P ZNF317 ZNF33A ZNF33B ZNF354A
ZNF410 ZNF415 ZNF416 ZNF419 ZNF426 ZNF45 ZNF542P ZNF564 ZNF616 ZNF664 ZNF701 ZNF702P ZNF721 ZNF74 ZNF766 ZNF788P ZNF791 ZNF823 ZNF84 ZNF844 ZNF85 ZNF875 ZNF883 ZSCAN29 ZW10
